Gene set: BRD-K69248736
Species: Homo sapiens
Database: Harmonizome dataset LINCS L1000 CMAP Chemical Perturbation Consensus Signatures
Set type: small molecule perturbation
Association: gene-small molecule associations by differential expression of gene following small molecule perturbation
Measurement: gene expression by L1000 assay

Increased expression (204):
VIM TRIO ITGB1 SLC2A6 PGGHG STK32B SMUG1 TNFSF12 TLE1 TMPRSS15 FSTL1 TRDMT1 ACOX3 SLC22A4 SEPTIN9 PFN1 SSBP2 GNG12 ARMCX2 CD247 SENP7 TSEN2 SOAT1 TM4SF1 CYTL1
CAPN2 FZD7 KANK2 ASB9 ENAH ERAP1 DPH2 WIPF1 CD96 TMLHE RTN4 AXL HIF1A GRSF1 CST1 ZIC1 BMPR1A ROBO3 ELK3 KLRB1 SLC25A13 GSAP APOBEC3B PDX1 SERPINB1
BCL3 GNAT1 BRIX1 FAM86B1 GALNT7 PRKCQ ADGRE5 LITAF FOSL1 IL11 KLHL23 NOC3L PLSCR3 NAA40 SMAD3 IGF1R DNAJC10 SOX11 COA3 SVIL GUF1 ACSM3 TRAF5 SOX9 NXN
SLC29A2 THNSL1 LIMCH1 TBC1D19 GNA11 SMARCA1 PHYH TNIP2 BTN3A3 FLT3LG SCARF1 ARHGAP12 DGUOK RAI14 OXSR1 SLC26A2 SLCO2A1 P2RX4 TRIOBP COX11 HOOK2 KDELR3 MACF1 OLFML3 PMS1
DDX19A PTER WWOX FN1 CDA CNIH3 FJX1 LDOC1 CPLANE1 C3orf18 PMP22 FTSJ1 PDLIM4 SETBP1 PROM1 REXO2 BTN3A2 RPL23AP7 UBASH3A NPAS3 AGAP1 TRMT61B RPAP3 DIMT1 RAB29
CSTPP1 SLC35F2 DZIP3 S100A6 TWNK GCFC2 TMCO6 KAT2B ZNF639 LRP5L TRIM44 TCF7L1 CRTAP CLIP1 EMP3 CEP68 CST4 CHST7 CHMP3 CDKN2AIP MYBPC2 SCRN3 NOLC1 MYL5 COX7C
OR2F1 CCDC82 IL27RA RAB28 DUSP6 SRR TAPBPL ZNF154 GZMA MPV17 RASA2 ARHGEF40 GLRB OLFML2A STX18 JAKMIP2 VCL NMRK1 MYH10 MOCOS ICAM2 RIPOR1 BCAR3 SEMA3A CHCHD3
ATM ANXA1 MANSC1 ZC3H12A RHOQ TTC28 NOP14 RTL8C COQ9 ITGA4 SLC9A5 SFN SKIC3 SPART LAMC1 TMC6 GIMAP6 GPR20 SPATS2L AKR1B1 PLCE1 ABCG1 PTP4A2 CD3D PHLDA1
PRMT3 OPN3 MSN ROR1

Decreased expression (241):
PEPD, SMARCD2, ZNF16, MKI67, LANCL2, KIFC1, MXD3, CEBPA, TAAR5, CDT1, PEX2, LIG1, TOX4, ZNF446, ASF1B, MYBL2, PKMYT1, SLC25A28, NDC1, KLHL11, CENPA, BAK1, NCAPD2, TMPO, GID8,
BMP7, MRTFA, KMT2B, CSK, KDM4A, LMAN2, ILKAP, CYTH2, GTSE1, OASL, CYP4F2, ONECUT1, E2F1, HERC5, OAZ2, CCT8, NRBP1, PYGB, BLMH, PPP6R1, INPP5B, BMPR2, GAD2, MYBPC3, IP6K1,
GFUS, GPATCH1, INTS15, PAK4, XRCC3, EPHB4, HOXD11, ATAD2, SP4, GP9, ZNF701, DOLPP1, ZBTB14, NXF3, APMAP, WDR62, AAMP, LAMP5, GPRIN2, U2AF1, SYK, PLK1, AURKB, ZC3H13, PDZK1,
TRIM26, CLPTM1, USP16, VAPB, GH2, GNAI2, MEG3, THAP3, RBM5, NCR2, CDK12, GRB2, HOXC11, PPIG, ASIC2, CLEC1B, TUBB4A, SUPT5H, ZNF264, CCT3, HJURP, SNX11, PSAP, C6, ILRUN,
GPR137B, KATNA1, KIF5A, HOXD10, TCEAL2, CARTPT, KIFBP, INTS7, FAM53B, ZNF286A, PRR11, CHD8, FAABTP, ORC1, DCAF15, ACOT7, RPS9, TRIM28, CACNA2D3, KITLG, SPAG5, CTSD, ZFYVE9, SH2B2, CNOT4,
ARK2N, GRIN2C, AKIRIN1, SMARCB1, CKAP2, MGAT1, VRK3, STARD7, SLC7A4, PRDM10, TGM5, AHCY, UBQLN4, SSTR4, GNAO1, PLCG2, TNNI3, CBFA2T3, ZC3H3, ZFTRAF1, ENTPD6, TMED9, CDCA3, DEPDC1, GARS1,
NUDT2, GET1, AUP1, VSNL1, CCNP, SKA1, FIP1L1, ERN2, PHKG2, ASGR2, ELF1, ZNF337, CYP4F12, SNRK, TBC1D2B, TCP1, ZNF24, MYB, MAML1, TDO2, TROAP, SPINK4, CRYBB2P1, ORM1, CPN2,
TACR2, PDIA3, THBS1, CDK5RAP2, POLR3B, TRAIP, FANCC, CDC25A, GCKR, DOHH, ZBTB48, ADAM29, UBE2C, RANGAP1, CHST4, CDC34, CELSR3, VPS39, OLFM1, RPUSD2, BIK, AOX1, CPB2, CENPM, DDX50,
STXBP5L, GTF2E1, GPR107, CASZ1, DLGAP2, SNRPA, MYDGF, SMARCC1, KIF22, TTC4, RUNDC3A, KPLCE, CRB1, ADAR, UBE2S, ISOC1, BLTP2, KLHL18, C21orf91, INCENP, FAAP24, MOGAT2, MFSD11, EIF4EBP2, FLRT1,
EPHB6, FBXW7, EEF1D, ZNF44, SIRT6, PRKAB2, LRCH4, CRLF3, DCXR, KIF15, ATG13, UBE4B, CXXC1, PSMC1, ASS1, NCF4
